# GPRC6A knockdown 96h HT29

Organism: Homo sapiens
Source: Enrichr library L1000 Kinase and GPCR Perturbations
Set type: genes differentially expressed after knockdown, knockout, mutation or overexpression of the named gene
Resource: https://clue.io/

Up-regulated or higher (300):
AFF2, AIFM1, AKAP6, AKIRIN2-AS1, ALDOAP2, AMZ2, ANAPC10, ANGEL1, ANKRD1, AP4M1, ARGLU1, ARHGAP33, ARHGEF11, ATG10, ATP11A, ATP2B3, ATP4A, AUH, AVPR1B, B3GALT1, BCKDHB, BCL2L14, BMP3, BMP8B, BRCC3,
C10orf95, C22orf46P, CABP2, CABP5, CAMTA1, CCDC82, CCL27, CCN3, CCNJL, CCT3, CD101, CD300C, CELSR1, CFAP298, CFAP46, CLDN16, CLEC4E, CNKSR2, CNTN2, CNTN5, CPNE7, CREB3L1, CSN3, CTAGE1, DAB1,
DCHS2, DEFB4A, DIAPH2-AS1, DIAPH3, DKFZP434C153, DMC1, DNAAF1, DNAI1, DNAI2, DNAJC13, DNAJC16, DND1, DOCK5, DOT1L, DRD5, DRICH1, DRP2, DSN1, DUS1L, E2F4, EFCAB6, EFL1, EIF3A, EIF4EBP2, ENOX1,
EPO, ERC1, ERN2, ESRRA, ESRRB, ETV6, EXOSC5, F2RL1, FABP2, FAM86C1P, FASLG, FAXDC2, FBXL18, FBXO4, FOXN3-AS2, FSTL4, GABRA3, GARS1, GART, GATAD2A, GFM1, GK, GLRX3, GPR107, GPR176,
GPR32, GRIK2, GRM7, GUCA1A, H2BC14, HAUS6, HCG4B, HECW1, HERC4, HNRNPA2B1, HOXA7, HOXD3, HPX, HS3ST1, HS3ST3B1, HTR3B, ICOSLG, IFNA1, IQSEC3, ITIH3, ITPA, KCNJ10, KCNMA1, KCNV1, KIF20B,
KIR2DS2, KIR2DS5, KIR3DL3, KLF13, KLF4, KLF5, KLHL18, KLK1, KMT2D, KRT35, KRT83, LAMA4, LARS1, LCOR, LIM2, LOC100131825, LOC100505870, LOC100507619, LONRF3, LPO, LRRC23, LUZP4, MAN1A2, MAP1A, MAPKBP1,
MCM3AP, MCUR1, MED31, MELTF, MMP19, MMS19, MTHFSD, MTOR, MYC, MYH4, MYLK3, NCS1, NCSTN, NDUFAF5, NDUFAF7, NEUROG3, NFKBIB, NLE1, NOL12, NOP16, NPVF, NPY2R, NR6A1, NRP2, NSUN7,
NTNG1, NTSR2, NYX, OPCML, OPRM1, OPTN, OR12D2, OR12D3, OR1G1, OR2B2, OR7C2, OTUD7B, OVOL2, PAPOLA, PARK7, PAX4, PCBP3, PDCD5, PDE7B, PEX10, PHF2, PIGL, PKP4, PLSCR2, PMCH,
PNMA2, PON1, POU3F3, POU4F2, PPID, PPP1R26, PPP4R2, PRKAA2, PRKAG2, PRR34, PSG1, PSG2, PSMD7, PTGES3, PTPN4, PTPRJ, PWP2, RAD51B, RAD51D, RBKS, RGS6, RNF7, RPAIN, RPL13, RPL37,
RPL7A, RPS10, RPS18, RPS8, RPUSD2, RRP1, RUNX1, RXRA, SBSPON, SCN10A, SDHAP1, SEC22B, SH3TC2, SHANK2, SLC12A7, SLC19A4P, SLC22A2, SLC25A28, SLC38A10, SLC66A3, SMCO4, SPCS3, SPIN1, SPINT3, SPN,
SPRYD7, SRGAP3, ST8SIA2, ST8SIA5, SUMO4, TAAR5, TAF1B, TAF2, TARS1, TAS2R14, TAS2R16, TBXT, TGFBRAP1, THTPA, TIAM2, TIMM23, TIMM8A, TLX1, TMEM212, TMPRSS15, TNFRSF10D, TNFRSF9, TNIP2, TNR, TRIM15,
TSGA10, TTLL12, TTLL4, TTLL5, TUBBP5, TXLNG, TYMP, UBE2O, UQCRFS1, USE1, USP29, USP6, VCPIP1, VGLL3, XIAP, ZC3H7B, ZCCHC4, ZNF205-AS1, ZNF221, ZNF263, ZNF471, ZNF473, ZNF613, ZNF7, ZSCAN5A

Down-regulated or lower (300):
ABTB2 ACTR3B ACTR6 ACVR1 ADIPOQ AGGF1 ANKS1B ANTXR1 ANXA6 AP1S2 APPL1 ARHGEF3 ARID3A ARPC1B ARR3 ATAD2B ATP6AP1 AURKC BAG4 BBIP1 BBS10 BCAP29 BMP8A BTN2A1 BTN2A2
C1orf216 CA5B CASP10 CAT CAV2 CCKAR CCL2 CCR10 CD247 CD28 CDC20 CDHR2 CDK16 CDK4 CDKN2A CDON CDS1 CERT1 CHFR CHMP4A CHPF CLCN4 CLK4 CLN5 CLOCK
COIL COL11A2 CPEB3 CPM CPPED1 CRYBB3 CRYGB CSTPP1 CXCR5 CYP2A13 CYP2A7P1 CYP2C19 DDX39A DENND5A DERA DHX16 DHX30 DLD DLEU1 DLG5 DNAJA4 DOCK9 DPP6 DPY19L1P1 DYNC1I2
DYNLRB1 EHD3 EIF2B5 ELMO2 ELP3 ELP5 ELP6 ENOX2 ENPP1 EPHB2 ERMAP ERP44 FANCF FBL FBXO42 FDPS FHL2 FOXH1 FRAT1 FZD6 GALR2 GATA2 GLRB GNG7 GNPDA1
GOLT1B GORASP1 GPN2 GPR15 H4C5 HCN2 HIPK1 HMGN5 HNRNPDL HOXB7 HSD17B14 IFNA6 IFT25 IGF2R IGFBP5 IKZF1 IL16 IL23A INPP5J IRS4 ITGA2 ITPKC KAT8 KCNA3 KCNAB3
KCNJ8 KDM5B KIF5C KRABD4 KRT9 LARS2 LAS1L LCK LEMD3 LHX1 LHX5 LINC01711 LLPH LOC100129648 LOC100131510 LOC729799 LRFN3 MADD MAGI2 MAK16 MAT1A MED17 METTL1 MIF MIOS
MMD MMP11 MMP24 MNX1 MRPL19 MRTFB MS4A6A MTF1 MTF2 MTNR1A MYH7B MYO10 MYO5A NCOA2 NDUFS3 NET1 NPR2 NR2C1 NRF1 NRSN2 NUBP1 NXPH4 OCA2 OPA1 OR10C1
OR2H1 OSTM1 P2RY10 P3H1 PCDHGA11 PCNP PDE3A PGAP6 PIGC PISD PKDREJ PLEKHB2 PLPPR2 POLR2H POLR3D PPIH PPM1A PPM1F PPP1R12A PPP1R3D PPP2CB PPP3CB PRCP PRDM16 PRKAR2B
PSG11 PSMA5 PTCD3 PTPRCAP PTTG1 RAB9A RALY RBPJL REL RERGL REST RFPL2 RMND1 RNF103 RNF122 RNF25 RO60 RPL19 RPS12 RPS13 RPS23 RPS24 RPSA SACM1L SAMD4A
SAP30 SARAF SCT SCYL3 SEC24B SEMA7A SERINC1 SERINC5 SGCD SH2D3C SIDT1 SIL1 SIX5 SLC2A4RG SLC35D1 SLC5A6 SLC61A1 SLC75A1 SMA4 SMARCC2 SMPD1 SPHK2 ST13 STK3 STX12
STX2 SYNE1 SYT17 TAAR3P TAFAZZIN TALDO1 TASL TBC1D15 TBK1 TBX2 TBX4 TESK2 TGM2 THUMPD1 TINF2 TLR7 TMCO1 TMEM147 TMEM156 TNFAIP8 TNK1 TOP2A TPH1 TRIM62 TRMT5
TSPY1 TSR2 TXNDC9 UBE2D3 UBE2I UEVLD UGDH UTP18 VCX2 VSX1 WNT16 ZDHHC17 ZFHX2 ZFP37 ZFY ZIC4 ZMYM1 ZNF33B ZNF35 ZNF432 ZNF451 ZNF576 ZNF652 ZNF696 ZNF764
